rottlerin
Homo sapiens, DSigDB

Evidence: expression signature from Connectivity Map microarrays

Down in MCF7 cells (1):
- CCNE2 (cyclin E2)

Up in MCF7 cells (15):
ATF3, BHLHE40, CHAC1, CYP1A1, DDIT3, DDIT4, GDF15, HMOX1, INHBE, MAFF, NFIL3, NUPR1, SLC7A11, TRIB3, VEGFA
